Organism: Homo sapiens
Source: Enrichr library LINCS L1000 Chem Pert
Set type: genes differentially expressed after treatment with a drug or compound
Resource: https://clue.io/

Up-regulated or higher (44):
AKAP9 ANKRD10 APOD ARID5B CCNG2 CDKN1B CEBPD CPD CYP1B1 DDIT4 DEPP1 EFHD1 ERBB3 GPM6B HES1 HSPA2 HSPA6 LMO4 MAMLD1 MAN1A1 MT1F MT1G MT1H MT1HL1 MT1X
MXI1 N4BP2L1 NCOA2 NR3C1 PDGFRA PMAIP1 PRG2 RB1CC1 S100A9 SERPING1 SFRP1 SLC19A2 SLC26A2 STX1A SYNM TNFSF10 TOX3 TSC22D3 TXNIP

Down-regulated or lower (23):
- CCN1 (cellular communication network factor 1)
- THBS1 (thrombospondin 1)
- C6orf62 (chromosome 6 open reading frame 62)
- ID1 (inhibitor of DNA binding 1)
- FN1 (fibronectin 1)
- MAT2A (methionine adenosyltransferase 2A)
- SFN (stratifin)
- DACH1 (dachshund family transcription factor 1)
- DNAJB1 (DnaJ heat shock protein family (Hsp40) member B1)
- TACSTD2 (tumor associated calcium signal transducer 2)
- OLFM4 (olfactomedin 4)
- ACTN1 (actinin alpha 1)
- SPARC (secreted protein acidic and cysteine rich)
- DLC1 (DLC1 Rho GTPase activating protein)
- COL1A1 (collagen type I alpha 1 chain)
- SERPINB5 (serpin family B member 5)
- TLR4 (toll like receptor 4)
- HBEGF (heparin binding EGF like growth factor)
- ACAT2 (acetyl-CoA acetyltransferase 2)
- FOSL1 (FOS like 1, AP-1 transcription factor subunit)
- SLC7A11 (solute carrier family 7 member 11)
- GPX2 (glutathione peroxidase 2)
- MSMO1 (methylsterol monooxygenase 1)

Set: LJP006 BT20 3H-GSK-2126458-10
